Set: LJP005 HT29 24H-WH-4-025-3.33
Species: Homo sapiens
Database: Enrichr library LINCS L1000 Chem Pert
Set type: genes differentially expressed after treatment with a drug or compound
Resource: https://clue.io/

Up-regulated or higher (172):
ABHD2, ADAMTS1, ALDH2, AMACR, AMIGO2, ANKRD10, ANXA4, ARL6IP5, ARMCX1, ASAH1, ATP2B4, ATP9A, ATRX, BASP1, BEX1, BEX4, BHLHE41, BNIP3L, BTN3A2, C1RL, CAMK2N1, CAPG, CAST, CCNG1, CCNG2,
CFB, COLEC12, CTSB, DAB2, DDX3Y, DIAPH2, DNAJB2, DUSP3, EFNA1, ENPP4, ERBB3, F13A1, FAM114A1, FAM13B, FBN2, FHL1, FOXN3, FOXO4, GABARAPL1, GOLPH3L, GPC4, GPR137B, GSN, GULP1, H2AC25,
H2AC6, HBP1, HLA-E, HMGCS1, IDH1, IDS, IFI6, IGBP1, INSIG1, IQGAP2, ITM2C, JUN, KLHL24, KRT20, LAMP2, LDOC1, LGMN, LXN, MAF, MAGED2, MATN2, MINDY1, MME, MPDZ, MTMR11,
MTSS1, MUC13, MVP, MXI1, N4BP2L2, NEU1, NMRK1, NPIPB3, NRIP1, NUPR1, OFD1, ORAI3, P4HA2, PBXIP1, PCCA, PDCD4, PDLIM1, PDZK1IP1, PERP, PIK3IP1, PINK1, PLCB4, PLEKHA5, PRAF2, PROM1,
PROS1, PRSS23, PRSS8, PRUNE2, PSAP, PSMB8, PTPRF, PTPRK, PYCARD, QPRT, RAB13, RAB29, RAB4A, RAB9A, RABGAP1L, RAP2A, RARRES1, RHOQ, RNF128, RPL31, RPS4Y1, RRAGC, RSRP1, SAT1, SCPEP1,
SDCBP, SEL1L3, SELENBP1, SELENOP, SEMA3C, SERINC5, SERPINB6, SESN1, SH3BGRL, SHFL, SLC1A1, SLC35D2, SLC44A4, SLC67A1, SOX4, SPINK1, ST6GALNAC2, STX7, STXBP1, SUCLG2, SULT1C2, SYNE2, TFPI, TMC5, TNFSF10,
TNNC1, TOX3, TPP1, TRIB1, TRIM2, TSC22D3, TSPAN31, TTC3, TUBA1A, TXNIP, VAT1, VDAC1, VIM, VPS13C, WDR45, WDTC1, WIF1, WIPI1, WLS, YPEL5, ZKSCAN1, ZNF91

Down-regulated or lower (151):
FEN1 WDR12 SMAD1 TPSAB1 DSCC1 CDKN3 NOLC1 MRTO4 VRK1 CD27 RNF138 SPC25 CKS1B EAPP IGKC NME1 RBBP8 CCNA2 CXCL8 TYMS MYLK GEMIN4 AMD1 PBK RANBP1
GINS1 TRIP13 NXT1 SNRPB OIP5 TEAD4 DLGAP5 CDK1 XIST MAL MYBL2 TIAM1 TSPAN4 AUNIP RAD51AP1 PRIM1 DNAJC9 COL1A1 FOXM1 PA2G4 ODC1 CDC123 PPAT EXO1 LTF
LMNB1 CTNNAL1 MAGEB2 HMGB2 RAD51 FOSL1 MCM6 ABCE1 AURKA IRX5 CHEK2 PCNA MCM3 NPM3 PRPF4 PDSS1 NDC1 DTL GINS3 CDC45 MCM4 DBF4 MAD2L1 ATAD2 MCM5
TACC3 PRC1 DDX39A CXCR4 KIF20A GTPBP4 TIPIN CEP55 MCM10 PRMT5 PFAS EREG EXOSC4 SHCBP1 COL15A1 HPRT1 FJX1 EIF3B BIRC5 TMPO PUS7 SRSF7 PNO1 PPIF CKLF
EMG1 FAM216A CCNB2 CIT POLR1G SEH1L NCAPG ZWINT MIS18A CENPU GINS2 HDAC2 DKK1 NOP56 IGL PARP2 POLD2 RFC3 COL4A2 ADRM1 AFG2B MCM2 MCM7 SKP2 MTPAP
CDC25A TPSB2 COTL1 SRM CDC7 TRBC1 HSPA14 TPX2 CSE1L YRDC UCK2 EZH2 PAICS POLE2 RRM2 RFC5 NOP16 CXCL9 CHEK1 BOP1 CDCA4 CDC6 DUSP2 RFC4 POLR2D
NCAPH
